CPC006 MCF7 24H-BRD-K43620258-80.0
Homo sapiens, Enrichr library LINCS L1000 Chem Pert

Set type: genes differentially expressed after treatment with a drug or compound
Resource: https://clue.io/

Up-regulated or higher (259):
PROS1 CRTC3 ADAM28 PTK2B CEP68 CCL17 SYK ESR1 ATRAID EN1 JUN UBE2C GAPVD1 GAA UNC93B1 GPR107 OR2W1 H2BC8 ACSF2 ENSA FDFT1 GPR22 CDH3 PUDP OTULINL
CBLL1 TAF4 GNL3L ICA1 ADAM11 DNMT3L CRHR1 COL10A1 ARHGAP35 MAP3K7 AMDHD2 COIL HSD17B11 IL6ST FOXC2 PKP3 G3BP1 CFH HEMK1 APOO CROCC CEP41 TLCD3A TMEM106C DDX18
ARHGEF3 CENPI HOMER2 ITGB1 MAIP1 FCHSD2 ADH5 APMAP DOK5 DTL C11ORF48 TAOK1 ACP2 PPARG HNRNPH2 C5 SPAG7 ACTG1 AKIRIN2-AS1 COLGALT2 APBB2 PAX4 CAV2 GREM2 IL4R
FOXF1 C2CD2L FAM50A CLU FFAR2 AMACR SMC1A DICER1 ZWILCH EDEM3 KRT5 FAH TIPARP DRD2 ITCH HMX1 ATP11A CACNG5 GRID2 AASS MBNL1 CDC14B SYNGR3 ALDOB HDAC1
GDI2 HRC DCAF10 BAP1 DAZAP2 CCR9 ARID5B EDN1 CTNS SLC27A3 AP2S1 GABRA3 CACNG4 AGO2 SH3BP5 JPT2 ASRGL1 HNF4G MIA2 ARHGAP28 CACNA1I EGF CEP76 ENDOU COX16
ABCA6 INHBE CYP2W1 PRY AKR1C3 ANP32A ZSWIM1 CHRNG URI1 GABRB3 IKBKE POLE2 EMX1 CRHR2 HLF CHRNA9 FGD1 BRMS1 CD209 FCAR DHRS7 AKR1C2 USP14 CEP83 ABCA5
ILK BHLHE40 ELP3 DPM2 AGPAT4 CDHR1 APEH FBXL12 CAV3 DAPK1 EPN2 MVB12B REEP5 CTRB2 ATP2B1 OGT SLC25A13 CSN1S1 STK10 ELAVL1 ARID4B AHSG CHST5 CD244 CTSB
MCM3 CPNE6 AKR1A1 HSPA13 ABCA1 HCRTR2 ALG12 ZWINT C2CD5 DYNC2LI1 HDGFL3 OTOF BAHCC1 CELF3 CALU ATP5F1D RPA2 FAM13B CNTN1 ASMTL CPD AIMP2 HLA-C RERE CRCP
PPP6R1 POU5F1P4 PYGL CCL18 HLA-DRA COL8A2 FOXD2 ATP11B GAPDH TMEM230 ALDH3A1 DPH2 IKBKB ADAMTS7 COBL DMD ZSCAN5A FBLN1 AIF1 FGF8 ABCF2 NPM1 FOXRED2 FERRY3 CDC42EP4
CYLD ERLIN1 TEAD3 ADCYAP1 UCP3 HHLA1 ENPP1 HCRT APOE FAM149B1 CAPG UBQLN2 SMNDC1 LAP3 AK2 TBC1D1 DLGAP2 CDH10 CRY2 CD44 EIF5B RAC2 DCTD GPHN ASB4
KIF15 CETN1 PLCE1 CCL25 PCLAF PMM2 ETV2 ADCY2 ZXDB

Down-regulated or lower (241):
AAGAB, ABCB6, ACKR4, ACOX1, ACTB, ADAM3A, ADAM5, ADAM8, ADCY1, ADD3, ADGRB1, ADGRB3, ADGRE3, ADH5, ADPRM, AGER, AGGF1, AKTIP, ALDOC, AMD1, AMH, ANKLE2, ANKRD12, APBB2, APP,
ARHGAP1, ARHGAP26, ARHGAP35, ARHGEF12, ARL1, ARNT, ASB8, ASMT, ATG14, ATIC, ATP2A3, ATP6V0E1, ATP8B4, ATP9A, ATXN7L1, AZI2, BABAM2, BAHD1, BBIP1, BBLN, BBS10, BCAR3, BCL2A1, BCL6, BMP1,
BRD3, CACNG1, CACNG2, CAPN3, CAPN9, CAPNS1, CAPRIN1, CASK, CASP10, CASQ2, CCL8, CCNA1, CCT5, CCT7, CD164, CD3G, CD4, CD7, CD84, CDC16, CDH18, CDHR5, CDK16, CDO1, CDS2,
CENPA, CEP97, CES3, CGREF1, CHI3L1, CIAPIN1, CLCNKB, CLEC5A, CLNS1A, CLSTN1, CMA1, CNN3, CNOT4, COL4A6, COPB2, COPS5, CPNE3, CR2, CREBBP, CTNNA1, CTSE, CXCL2, CYP1A1, CYP21A2, CYP2C9,
CYP3A43, CYP51A1, DAXX, DAZAP1, DBN1, DCAF16, DCAKD, DDX27, DEGS1, DENR, DHX9, DIMT1, DLK2, DNAH3, DNAJA2, DNAJB5, DNAJC4, DPY19L1, DRD1, DSP, DUOX2, DUSP14, DUSP4, DUSP7, DYNLL1,
DYRK1B, EED, EFCAB14, EGOT, EIF5A, ELK4, EMC9, ERG28, EVA1B, FAM120A, FAM168A, FASTKD5, FBN2, FBRS, FBXO11, FBXW4P1, FCGRT, FKBP15, FLAD1, FLJ11292, FOLH1, FRZB, FUT2, FXYD3, FZD9,
GABPB1, GAP43, GAS7, GDF2, GFAP, GFI1B, GFPT1, GML, GNAS, GNPAT, GPD2, GPR161, GPR88, GPRC5B, GPX7, GUCY1A2, GUK1, H2AC4, H2AC6, HDAC2, HDLBP, HOXA6, HPCA, HPCAL4, HSD17B12,
HSP90AA1, IKBKE, IL1B, IL1R1, ILF2, IMPG1, ITIH3, JMJD6, KIFBP, KNG1, KRTAP9-9, KSR1, KYAT3, LAMA3, LBR, LRRC41, MAP4K4, MAPK9, MBTPS1, MEST, MFSD1, NIBAN1, NPY, NR4A3, NRSN2,
NRTN, NUP188, OPTN, OXCT1, PAFAH1B3, PAK4, PEX11A, PHGDH, PLEKHJ1, PMS2P1, PMS2P3, PMS2P5, PTK2, PTPRC, RAB27A, RAB31, RALA, RAP1GDS1, RETREG1, RETREG2, RPS6, SACK1E, SCCPDH, SHLD2, SMC4,
SRC, ST3GAL5, STAT5B, SYNE2, TAF7L, TCFL5, TEDC2, TGFBR2, TIMM17B, TOR1A, TRAM2, TRAPPC6A, UBE2L6, WBP1L, WIPF2, ZDHHC6
